Clofarabine_KATO III
Homo sapiens, Harmonizome dataset Tahoe Therapeutics Tahoe 100M Perturbation Atlas

Clofarabine perturbation in KATO III cell line (Tahoe Therapeutics)

Set type: drug perturbation
Association: gene-drug perturbation associations by differential expression of gene following drug perturbation
Measurement: gene expression by RNA-seq

Increased expression (100):
FGFR2 CTNNB1 HNRNPA2B1 RPS3 MYH9 GOLGA4 ANLN GARS1 KDM3A H1-0 HYOU1 HSP90AB1 HSPA5 RBM39 AHNAK TMF1 PDIA6 ARL6IP1 EIF4A2 RAB1A RPS6 MACF1 PTMA FAM13A ZNF292
ERRFI1 GOLGB1 OGA PDIA4 DSCAM NPM1 RB1CC1 DSPP TMSB4X PPP1R15A GFPT1 KMT2C NFE2L1 EZR TES ATXN1 PPP2R2A HSPA8 LAMB3 ZFAND3 TNKS TNFRSF10B HERPUD1 DNAJC3 APLP2
CTNNA1 SERINC1 BHLHE40 SEC61A1 AFDN ESRP1 UBR5 KMT2E CLTC AP2B1 TPD52 SEL1L SLCO1B3 ESYT2 FNDC3B TAX1BP1 SPTBN1 TXNRD1 GIGYF2 SET HMGB2 BNIP3L YWHAE RPS2 PREPL
CCNY MBNL2 FHIP1A HSPA9 PTPRN2 RSRC2 P4HA1 CALCOCO2 CTTN LRRFIP1 MORF4L2 RPL37A ZFC3H1 RPL26 YEATS2 EMP1 PMM2 SPAG9 ARF4 EPN2 TMBIM6 RAB6A TRA2A NKTR HNRNPDL

Decreased expression (100):
GMDS CEACAM5 CEACAM6 GAPDH LMO7 NPSR1 TMEM123 MYO1E PLSCR1 LOC102724023 RNF213 PDIA3 EHBP1 TPT1 PTPRK TMSB10 FTH1 CDK6 PKM RAB7A TNIK MUC17 S100A6 ATP1B1 POTEF
SLC38A2 GPX2 MCU S100A10 CATSPERB COBL RPLP1 PABPC1 CUX1 PPDPF RPS25 SP100 PHLDA1 PARP14 SLC2A1 CD55 ZC3HAV1 ABLIM1 LLGL2 MBNL1 BPTF SH3RF1 RPS24 HMGA1 PHF14
UGGT2 LPP TJP1 P4HB RUNX1 CASK PRKCA AGR2 PRSS3 SIK3 INTS6 UBASH3B HLA-A ST14 SPDYA MAML2 CLDN4 POF1B MTHFD1L MUC1 SLC6A14 SLC20A2 AHR SULF2 MX1
INSIG1 CYSTM1 NEDD4L TCF12 RASAL2 HLA-E TNFRSF21 NCOA7 IMMP2L EIF2AK2 OGDH TMC5 PKP4 UGCG ATF7IP2 TBL1XR1 MX2 FASN RIGI PITPNB SH3D19 NCEH1 GDA TTYH3 AOPEP
